CPC008 A375 6H-ncgc00167094-01-10.0
Homo sapiens, Enrichr library LINCS L1000 Chem Pert

Set type: genes differentially expressed after treatment with a drug or compound
Resource: https://clue.io/

Up-regulated or higher (42):
- AKIRIN2-AS1
- AKR1A1 (aldo-keto reductase family 1 member A1)
- AKR1C1 (aldo-keto reductase family 1 member C1)
- ALOX5AP (arachidonate 5-lipoxygenase activating protein)
- AMACR (alpha-methylacyl-CoA racemase)
- ANKRA2 (ankyrin repeat family A member 2)
- APEH (acylaminoacyl-peptide hydrolase)
- ARHGEF3 (Rho guanine nucleotide exchange factor 3)
- ARIH1 (ariadne RBR E3 ubiquitin protein ligase 1)
- ASAP3 (ArfGAP with SH3 domain, ankyrin repeat and PH domain 3)
- ASPN (asporin)
- ATP5MJ (ATP synthase membrane subunit j)
- ATXN2L (ataxin 2 like)
- BHLHE40 (basic helix-loop-helix family member e40)
- BTK (Bruton tyrosine kinase)
- CACNA1I (calcium voltage-gated channel subunit alpha1 I)
- CASP1 (caspase 1)
- CCR1 (C-C motif chemokine receptor 1)
- CD8B (CD8 subunit beta)
- CENPC (centromere protein C)
- CEP104 (centrosomal protein 104)
- CGREF1 (cell growth regulator with EF-hand domain 1)
- CXCR4 (C-X-C motif chemokine receptor 4)
- CXCR5 (C-X-C motif chemokine receptor 5)
- CYP51A1 (cytochrome P450 family 51 subfamily A member 1)
- DENR (density regulated re-initiation and release factor)
- DLGAP2 (DLG associated protein 2)
- DMWD (DM1 locus, WD repeat containing)
- DOCK6 (dedicator of cytokinesis 6)
- DPT (dermatopontin)
- ERG (ETS transcription factor ERG)
- GATA3 (GATA binding protein 3)
- HLF (HLF transcription factor, PAR bZIP family member)
- IPO7 (importin 7)
- KIF20A (kinesin family member 20A)
- MYCBP (MYC binding protein)
- NPM1 (nucleophosmin 1)
- NPY (neuropeptide Y)
- NRSN2 (neurensin 2)
- NRTN (neurturin)
- RBM6 (RNA binding motif protein 6)
- SYNRG (synergin gamma)

Down-regulated or lower (25):
ADAMTS7, ADCY2, ALX3, AMZ2, ATXN7L1, C2, CA4, CALU, CLEC7A, HUS1, PDE4DIP, POLR1HASP, PYGL, RAB11FIP2, SCRN1, SOX11, TRAM2, ZNF839, ZNF84, ZNF93, ZNHIT1, ZNRF4, ZP2, ZPBP, ZRSR2
